Organism: Mus musculus
Source: Enrichr library RNAseq Automatic GEO Signatures Mouse
Set type: genes differentially expressed between conditions of a GEO RNA-seq study

Up-regulated or higher (250):
mt-Atp6, Arg1, Dpep2, Inhba, Atp6v0b, Ly86, Bcl2a1b, Ms4a6b, Cpa3, Cyrib, Cd9, Apoe, Nrp2, Psap, Lgals3, Fyb1, Ccl3, Ezr, Otulinl, Tnfaip8, Apobec1, Entpd1, Tmem106a, Cd300ld, Marcksl1,
Ncf1, Ehd4, Alox5ap, Coro1a, Ccl6, Cd83, Tmsb4x, Fcrl2, Clec4d, Dusp5, Thbs1, Creg1, Cd53, Fcgr2b, Ctss, Laptm5, Btg1, Nfkbie, Lrg1, Stab1, Tes, mt-Nd1, Cd300c2, Ptpn6, Rac2,
Flrt3, Csf2ra, F13a1, Trf, Cbr2, Hilpda, Pf4, Pld4, Cybb, Nrros, Lpxn, Bpgm, Ucp2, Ctsb, Trem2, Pgap6, RP23-145I16.3, Rgs2, Cxcl2, Gpx1, Tlr2, Rasgef1b, C3ar1, Plaur, Ctsa,
Ptprc, Myl9, Pltp, Cxcl3, Msr1, Lcp1, Snx5, Igsf6, Stom, Fermt3, Ninj1, Mafb, Slfn2, Cyth4, Fcgr3, Cpe, Hba-a1, Slc7a7, Tagln, mt-Co1, Cfp, Ms4a4a, Mpp1, Spi1, Nfam1,
Irf5, Vsir, Adgre1, Col7a1, Rgs1, Fth1, Clec4a2, Tnfrsf1b, Hba-a2, Mrc1, Pla2g7, Slc37a2, Stk17b, Lyz2, C1qc, Slc11a1, Pira2, Grn, Hck, Tmem86a, Ccr5, Itgam, Acta2, Osm, Lcp2,
Spp1, Sqstm1, Tnf, Tyrobp, Cyth1, mt-Nd4, Hmga1, Ccrl2, Hexa, Cd14, Clec4n, mt-Co3, Fabp5, Arg2, Mkrn1, C1qtnf3, Gnpda1, Fuca2, Tmem37, Csrp1, Slc40a1, Card19, Clec4e, Il10, Pirb,
Mdm2, Lilrb4b, Csf1r, Nfkbid, Arhgdib, Cd93, Nr4a2, Pde4b, Ptn, Srgn, Tsc22d3, C5ar1, Ccr2, Efhd2, Hbb-bt, Lat2, Csf2rb, C1qa, Inpp5d, Il2rg, Cxcl16, Ltbp2, Plin2, Bst1, mt-Cytb,
Il1rn, Csf3r, Slc43a2, Tpd52, mt-Nd6, Cnn2, Smox, Ccl9, Id2, Abhd12, Pid1, Ms4a6d, Cd48, Vav1, Rab20, Arpc3, Tpm2, Il1b, Tgif1, Capg, Selplg, Atp6v0c, Hbb-bs, Aif1, Mxd1,
Siglec1, Adam8, Ctsd, Sparcl1, Npl, Dusp2, Ftl1, Lyn, Dab2, Thbs4, Alas2, Mcl1, Rnf149, Lilrb4a, Slc48a1, Tgfbi, C1qb, mt-Nd2, Ccr1, mt-Co2, Mmp9, Tpm1, Prdx1, Fcgr1, Sdc3,
Tnc, Kcnn4, Plbd1, Ms4a6c, Myo1f, Por, Slc6a6, Cd68, Clec4a3, Il1a, Plek, Ms4a7, Folr2, Ap1b1, Itgb2, Cyba, Cd36, mt-Nd5, Cd86, Lgmn, Unc93b1, Ctsc, Aqp1, Orai2, Fcer1g

Down-regulated or lower (250):
Serpina3n, Ccl7, Flrt2, Cd248, Ctps1, Slc43a3, Dcn, Creb3l1, RP24-560O24.2, Uap1, Cthrc1, Cfb, Slfn5, Ugdh, Lrp1, Clec3b, Serpine1, Sigmar1, Ampd3, Pi16, Steap4, Tnxb, Nupr1, Mfap5, Fam114a1,
Irak3, Lamc1, Ssr1, Tmem45a, Mmp3, Adgra2, Cd34, C4b, Adamts2, Pcolce, Lama4, Osr1, Cercam, Sod3, Vegfd, C2, Ltbp1, Fos, Nucb2, Myc, Erp44, Bicc1, Ly6a, Rras2, Scara5,
Gng12, Scn7a, Itih5, Plat, Ifi205, Heg1, Rdh10, Adamts15, C3, Sgce, Axl, Cyp1b1, Lum, Prg4, Laptm4a, Prelp, Pxdn, Fndc1, Angptl4, Olfml1, Serping1, Cmah, Ddr2, Cldn10, Ndn,
Gaa, Chl1, Ms4a4d, Socs1, Vasn, Tmeff2, Ccdc80, Procr, Il11ra1, Egfr, Adm, Cxcl5, Sned1, Sbsn, Medag, Coxfa4l2, Kank2, Ogn, Gfpt2, Gm7336, Gadd45g, Klf4, Itpkc, Saa3, Gm20547,
Dpep1, Col14a1, Lbp, Ccn5, Bmper, Olfml2b, Nid1, Fxyd1, Lama2, Igfbp4, Col1a2, C1s1, Dag1, Ifi211, Adamts4, Cpq, Plagl1, Col1a1, Apod, Maged1, Mgst1, Fbn1, Tiparp, C1ra, Spsb1,
Il6, Bmp1, Mmp2, Rnase4, Slc39a14, Tgfbr2, Sfrp4, Slc39a6, Srpx, Lgals3bp, Ssbp2, Gstm2, Esr1, Ckap4, Cd55, Efemp1, Cpz, Zfp36, Timp1, Osr2, Ptx3, Ebf1, Ccl2, Igfbp6, Rnd1,
Col5a2, Iigp1, Rbms3, Ccl11, Fst, Sulf1, Xpnpep2, Sfrp2, Errfi1, Mgll, Hspg2, Pdgfd, Socs3, Trim2, Fkbp9, Lox, Pcsk5, Ace, Cxcl1, LHFP, Slc16a2, Gsn, Pcolce2, Tnfaip6, Itm2a,
Slc10a6, Ifi204, Adgrd1, Arhgap29, Adamtsl1, Lrrn4cl, Ly6c1, Ifi203, Entpd2, Timp3, Adamts5, Cd164, Mfap2, Slc44a1, Aldh1a1, Dpp4, Sec31a, Sparc, Fstl1, Has1, Dnajb1, Lima1, Ccn1, Id3, Steap2,
Reck, Col3a1, Ces2g, Mt1, Abi3bp, Mt2, Pnp, Man1a, Zfp36l1, Rhoj, Sec23a, Arsi, Prss23, Fbln1, Cxcl10, Rpn1, Ackr3, Sema3b, Pamr1, Htra3, Gpr153, Poglut3, Gja1, Sema3c, Arf4,
Tmem100, Cygb, Gpc3, Efemp2, Slc16a1, Galnt16, Svep1, Eeig1, Dpt, Plpp3, Plac8, Hdlbp, Serpinb2, Egr1, Islr, Ext1, Rarres2, Cebpd, Il33, Ptgis, Scara3, Nova1, Lrrc17, Cp, Zbtb20

Set: Adipocyte Derived Days Injury GSE126514 5
Study: GSE126514
